Organism: Homo sapiens
Source: KnockTF
Method: differential expression after knockdown or knockout of a transcription factor or cofactor; direction is not given

Most changed genes, in the source's order (500):
EGR2 BST2 COXFA4L3 NCKAP5 SLC7A11 CLIC3 F2RL1 ASCL1 FOXI1 RAI14 IFI6 APOD MAT2A SHISA2 NELL2 ID1 PEX12 SMAD7 AKR1C3 SCUBE2 PSENEN CEP72 ZNF879 ZNRF3 AGR3
PSAT1 NFKBIZ ZNF623 POLR1G ARHGAP11A BTBD3 PSMB8 PRKX ZNF750 CCPG1 IFI44L HINT3 MAP1S HPDL CBLL1 MAP4K3 IFI27 IFRD1 EID2B BANF1 MID1IP1 SCIN OTUD6B H1-2 UBE2S
C3orf38 TMEM123 KLF4 OTUD3 RBM3 TNFRSF21 NAGK KBTBD6 CSGALNACT1 RLF NIPSNAP3A KDM1B FZD7 TMEM160 RPRD2 ISG15 ATL2 KLHL15 DDX20 UAP1L1 CDKN2AIP LAMC1 PPM1E PIGW IFI44
GMCL1 SACS PPRC1 IER5L BAG5 RFX7 NKRF PRMT3 RFXANK RBM4B THAP10 TFF3 DHRS2 C1orf52 FRK ZNF670 RCN1 TPBG S100A2 PHGDH SCG2 KLF10 SHCBP1 MAN1A1 HES4
CD320 MSMB GORAB TOX2 RAC3 ZNF468 RHOBTB1 EAF1 ADRA2A OPN3 TCHH PSPH ADAM2 RAMP3 ACTMAP PUS1 ALKBH6 TSEN2 DDX55 RLN2 POP1 ZNF329 ATXN7L3B ARRDC4 ZNF805
ISOC2 MAPK7 PKD2 TRIM59 RRP15 DCAF10 TST ALOX15 PLEKHH1 SULF1 MTHFD2 RAB39B WDR20 FREM2 IFI35 POLQ GNE FPGT PRKAR2B TRIM16 GPR87 C4orf46 SPAG1 PDZD8 KBTBD7
KICS2 SHPRH THOC6 KRTAP4-5 GPNMB ABHD14B PTGR2 ITGA2 C1orf174 UBP1 RHOU SERP1 POLR1B AKR1C1 PPP4C MAP3K21 SLK DCXR GALNT2 CPLX1 ARL5B PRMT6 PRRG1 FAR1 AHRR
H4C8 TWNK REEP3 NFE2L3 PNRC2 NANP RRN3 LCOR PRSS16 ITGAV FAS L1CAM IMPACT CNOT12 RRS1 ATP2C1 NDRG4 XPOT NAA50 ANGPTL6 ZBTB6 ZNF850 RANBP2 GUK1 MVD
ARPC4 PHOSPHO2 CASKIN2 ZCCHC8 RLIM KCNE4 SLC16A2 SEPTIN10 AGL SH3BP4 KLHDC3 ZNF18 MASTL DOLPP1 PCK2 TMEM64 RNF149 ARHGEF3 RBM12 CHSY1 C10orf88 TMEM267 SDHAF1 MBIP ZCCHC9
FANCF BAD HPS3 FEM1C SHISA9 BAMBI ZNF184 SLC16A14 PANK1 H3-3A PRR15 PRPF39 SIRT1 MRPL28 DCLRE1A RFWD3 ZIC2 NOL8 ATP6V0B SRD5A1 POLR3F XK NOSIP ARHGEF26 PGRMC2
GEMIN5 LOC646903 RNMT CALCR ANXA3 PLPP6 TAF5L IRF9 SPDYE2 BEND3 CRIP2 KLK6 H2AC17 NAF1 C14orf132 NIP7 RAB26 TMEM65 CHAC2 MMP26 YTHDF2 EPDR1 PIN1 NPNT CYB561
NPY5R SAC3D1 GNAI2 ASNS RBM24 PLAA TEX14 PLEKHA6 ARRDC3 DTL H4C11 GLRX5 NCK1 CEBPG RPS6KA3 YTHDF1 TM7SF2 GEMIN4 NUDT3 RRAGD PM20D2 UBE2L6 OSTM1 SSTR4 INPP4B
CEACAM6 PRM3 PSMD14 ATP1B1 SNX30 MIS12 DHFR PTTG1 PPP2CA PLEKHA7 TAF1D PDP1 RAB35 FAIM ZNF318 ZNF738 RPS6KC1 PSMC3 RBM15 H4C5 STT3A FAM50B ERCC4 TNFRSF11B ZMYM5
C12orf75 ZNF518A CTSD MEGF9 TOPORS TOMM40L GPT2 ZBTB24 MIGA1 PRTFDC1 SCAND1 CNNM1 ANTKMT YTHDF3 FASTKD3 RPL27A MAP3K14 PDE4B CSGALNACT2 MAFF RPP25 TICAM1 NDUFAF4 RAB33B NAP1L1
BSG TMEM268 MTRES1 STRA13 MAD2L2 SVBP PPP1R15B PRMT7 ENDOG VAMP5 PPP1R13L ANP32E DSCAM IGSF1 RPL39L ACVR2A STIL CHUK COMMD2 DPM2 ZNF813 GEM NME3 DNAJC17 CCDC127
ARHGEF6 SPATA2 SLC25A43 NUDT19 CNOT6 TRIP12 OSBPL11 ASAP2 ZDHHC1 FGF13 ASAP1 ASS1 TSLIG2 GPCPD1 ABCE1 MICA ITM2A CAB39L STIP1 NALF2 CBS FIGNL1 AGPAT2 MYPOP MRPL22
ASPSCR1 CMTM8 PAM H2AC14 FRMD6 MRPL19 ATAD1 LAMP2 TRMT6 CDH18 ATP2B4 ACOT7 EP300 BMP5 ATG14 DHRS13 SLC2A6 AIMP1 HTRA1 PKIA ABHD15 KRT23 GHR GOLPH3L VANGL2
MX2 MAL2 FHL2 JMY ZKSCAN5 NUFIP1 BLVRA KRT6A METTL8 TRIM32 ERI3 FHL1 HNRNPL GPR146 SGSM2 PDRG1 SERPINE1 CHRNG SIAH1 PAXIP1 NXT1 ALS2 HAPSTR1 PIK3CD BCL7C
MXD1 KRT79 PDZD4 IRX5 ZNF616 FAM110C FARSA PHLDA1 TP53 RNF139 NFXL1 LIPA S100A9 SMARCAD1 AIP GNA13 TMEM128 ERLIN2 CCDC137 KLK11 MGP NCOA5 NPY1R PPID GARS1
LGALS3BP DLST TTI1 PIGA FUT9 NTN4 DRAM1 ATG4C QPRT PPIB PRRT2 GOLPH3 PUDP MPIG6B UTP23 CRKL PRAG1 STXBP5 RERG ANKRD36 CLDN23 HS2ST1 ADCY4 LLPH AEBP1

Perturbed factor: CEBPB (DataSet_03_048)
